Organism: Mus musculus
Source: Enrichr library RNAseq Automatic GEO Signatures Mouse
Set type: genes differentially expressed between conditions of a GEO RNA-seq study

Up-regulated or higher (250):
Abca1, Abcc3, Abl2, Adam17, Agfg1, Ahctf1, Alpk1, Ankrd54, Apln, Arf3, Armc9, Arpc5l, Arrdc3, Ass1, Atp1a1, B4galt1, B4galt5, Baz1a, Bcl2l1, Bcl6, Bcr, Bhlhe40, Brd4, Bzw1, C1qtnf1,
Ca12, Cabin1, Camk2d, Canx, Card6, Cbfb, Cct4, Cd163, Cdc37l1, Cdk2, Cdkn1a, Cebpb, Cemip2, Chsy1, Clic1, Clmp, Cnih4, Cntnap1, Cp, Cstf2t, Dcaf5, Ddit4, Dgka, Dpysl2, E2f3,
Egln3, Eif2s2, Eif4a1, Eif5, Ell2, Eno1, Ero1a, Errfi1, Ets2, Fam20c, Fbxo32, Fkbp5, Flot1, Foxo3, Gabpb1, Gbe1, Glis3, Glul, Gm11814, Gm14539, Gm14676, Gm15421, Gm15604, Gm16546, Gm17031,
Gm18848, Gm27023, Gm29668, Gm33707, Gm37348, Gm5270, Gm5424, Gm5513, Gm5537, Gm6563, Gm7381, Gm8048, Gm8141, Gm8318, Gm8730, Gm9436, Golph3, Gtpbp4, H3f3b, Hdgf, Hif1a, Hipk2, Hivep2, Hk1, Hk2,
Hmga1, Hspa5, Hyou1, Ier5l, Ifitm1, Igfbp3, Il1r1, Il1rap, Ilrun, Ints10, Ipo4, Ipo7, Itga5, Itgb3, Itpkc, Itpr1, Elk3, Klf9, Lamb1, Lgals8, Lmnb1, Lrp8, Lrrc8a, Mafb, Magohb,
Map4k4, Mcl1, Medag, Mertk, Mgat5, Mllt1, Mlxip, Mmp14, Mnmip1, Msn, Mt1, Mt2, Mt3, Mtf1, Mthfd2, Mvp, Nampt, Nans, Nav1, Nek6, Nfic, Nfkbia, Niban2, Myc, Nucleolin,
Pcdhgc5, Pde1b, Pdgfa, Pdgfra, Pdia4, Pdia6, Pfkfb3, Phc2, Phka1, Pip5k1a, Pkm, Pknox2, Plin2, Plod2, Pold3, Ppp1r9b, Prrc2c, Prrx1, Psmd11, Pten, Ptp4a2, Ptpn1, Ptpn12, Ptpn2, Pygl,
Rab13, Rab27a, Rab8b, Rbbp8, Rbm8a, Rexo2, Rffl, Rgs2, Rhobtb3, Rnd3, Rnf19b, RP23-397L11.5, RP24-380D10.3, Rpf2, Rpl36a-ps3, Rrp12, Sat1, Sbno2, Serpine1, Sh3pxd2b, Shc1, Shmt2, Six4, Ski, Slc20a1,
Slc2a1, Slc38a5, Slc39a14, Slc6a6, Slc9a1, Smim3, Snai2, Sod2, Sox4, Spock1, Spred3, Spsb1, Srp72, Stat3, Stx6, Susd6, Syngap1, Tanc2, Tank, Tbc1d16, Tent5a, Tet3, Tex10, Tfe3, Tfg,
Tgfbi, Tgm2, Thbd, Thbs2, Tjp2, Tkt, Tmed5, Tmem39b, Tmod3, Tnc, Traf1, Traf3ip2, Ttyh1, Uap1, Ubap1, Ubash3b, Ube2b, Ugdh, Vegfa, Wbp1l, Xpr1, Yars1, Ybx3, Zdhhc9, Zfp36l2

Down-regulated or lower (250):
Lmo7, Kank1, Sox6, Schip1, Tbc1d4, Sfrp1, Entpd1, Plekha5, Ctsk, Me3, Ppp1r9a, Ddah1, Ldb3, Ryr3, Kcnma1, Rassf3, Atosa, Mtus2, Olfml3, Evi5, Dclk2, Sparc, Dipk2a, Mylip, Lmo4,
Cilk1, Myh10, Ptprd, Nr1d2, Thrb, Cald1, Actg2, Lgi1, Pfn2, Wwp2, Cntn1, Cav1, Plp1, Pcdh7, Calm1, Calhm5, Amotl2, Ndrg2, Fstl1, Omd, Gabarapl2, Fos, C1qtnf7, Col12a1, Lrrk2,
Plcb4, Lrrn1, Mkx, Cables1, Nexn, Masp1, Pdp1, Ptprm, Kdr, Elapor2, Rgs5, Myl12a, Rcan2, Nt5dc3, Kbtbd7, Syne1, Col7a1, Trpc1, Sparcl1, Tob1, Itga6, Atp8b2, Sort1, Igip, Dkk3,
Mpped2, Ppfibp2, Mamdc2, Rimklb, Gnb4, Otud1, Ano1, Matn2, Cdh2, Vwf, Ar, Col4a5, Gxylt2, Oxct1, Septin11, Ank2, Flnb, Ppp2r2b, Zmpste24, Pak3, Dlc1, Poglut3, Sema3c, Crim1, Thsd4,
Reep1, Filip1l, Flrt2, Camk2g, Angpt1, Slmap, Ankfy1, Pdzrn3, Aldh1a1, Anxa11, Cap2, Ttll7, Pls3, Ccn3, Dgki, Stk39, Ogn, Sorbs2, Lmo3, Ramp2, Hand2, Ccdc146, Gask1b, Cpq, Ezh1,
Gria1, Fhl1, Hdac9, Sspn, Ankrd44, St7, Hlf, Negr1, Ehd3, Tpm1, Fat1, Nuak1, Acvrl1, Dmd, Jag2, Rapgef5, Itgb4, Npr3, Tek, Gria2, Diaph3, Adgrl3, Tspan2, Sfrp4, Cpeb2,
Hmcn1, Ano2, Tspan7, Slit3, Cntn3, Actn4, Acta1, Vim, Timp3, Mylk, Add3, Arhgef12, Dnajb4, Eps15, Crispld1, Pgm5, Bach2, Fryl, Tnxb, Rab23, Cthrc1, Sptan1, Fkbp9, Ppp1r12b, Ablim1,
Fgf14, Kat2b, Dpt, Sptbn1, Atp8a1, Plk2, Kif13a, Abi3bp, B3galnt2, Inpp5a, Ptprb, Cdkl5, Cask, Lrrc17, Epb41l2, Cnn2, Col1a2, Asap2, Ctps1, Efhd1, Ilk, Gem, Itga8, Fbln1, Jak2,
Gpld1, Ackr3, Ldb2, Pkd2, Mrap2, Slit2, Acta2, Cfl2, Ankrd6, Mpp7, Ptpn21, Dstn, Nptn, Klhl9, Kcnab1, Satb1, Myocd, Lamc1, Myo1d, Tmem47, Adcy9, Cntn4, Podn, Ahnak, Aldh1b1,
Acacb, Rin2, Tshz2, Rgcc, Hdhd5, Zfhx4, Tph1, Ecm2, Rab9b, Ppp1r1a, Lgi2, Sh3d19, Mef2c, Dst, Efnb2, Frzb, Jun, Des, Aspn, LHFP, Gm5829, Cped1, Itm2a, Sgcd, Gls

Gene set: Exaggerated Stanford Aortic Ascending GSE153434 1
Study: GSE153434
